Gene set: BRD-K41859756_-666_MCF7_24.0_h_10.0_um
Species: Homo sapiens
Database: Harmonizome dataset LINCS L1000 CMAP Signatures of Differentially Expressed Genes for Small Molecules
Set type: small molecule perturbation
Association: gene-small molecule associations by differential expression of gene following small molecule perturbation
Measurement: gene expression by L1000 assay

Increased expression (165):
1060P11.3, ADGRG6, ADH1B, AFF1, AGRN, ALDH1A1, ANKMY2, APOD, AQP1, ARL6IP5, ATP1B1, BAZ2B, BBX, BCAM, BLNK, BNIP3L, BTG1, CCL5, CCNG1, CCNG2, CD59, CDH1, CFTR, CGA, COL1A1,
COL4A5, CPA3, CPD, CRYZ, CTDSP2, CXCR4, DAB2, DAZAP2, DCN, DEFB1, DLK1, DNAJB1, DNAJB4, DRAM1, DYNLRB1, EFCAB14, EFEMP1, EIF4B, ELF5, EPAS1, EPCAM, FABP4, FAM117A, FAM13A, FGFR2,
FN1, FNBP1, FOXO4, FTH1, FXR1, GABARAPL1, GATA2, GLRX, GNS, GPNMB, GUSBP11, HBP1, HECA, HLA-E, HMGCR, HOXA5, HSD17B11, HSP90B1, HSPA1A, HSPA6, HSPD1, IGFBP3, IGHD, IGHM, IGKC,
IGKV1-5, IGKV4-1, IGL, IGLJ3, IGLL3P, IGLV2-23, INSR, ITGB5, JUP, KDM3A, LCN2, LITAF, LRRC41, LYN, MARCHF8, MID1, MINPP1, MKRN1, MNDA, MOB1A, MYLIP, MYO6, NCOA2, NEDD4L, NPC2,
NUCB2, NUDT9, OBSL1, OGDHL, P4HA1, P4HA2, PBXIP1, PDCD4, PEG10, PERP, PFKM, PIK3R3, PINK1, PIP, PNRC1, PROM1, PTGER4, QPRT, RAB5B, RAPGEF2, RARRES1, RGS2, RNASE1, RPS27L, RTN2,
SAT1, SC5D, SCARB2, SCNN1A, SCPEP1, SDCBP, SEL1L, SELENOP, SERINC3, SFRP1, SH3BP5, SLC11A2, SLC12A2, SLIT2, SRGN, ST13, ST6GAL1, STOM, SYT1, TBC1D8, TFPI, TLE4, TM9SF3, TMT1A, TNFSF10,
TNS1, TOB1, TRIM2, TSC22D3, TSPAN12, TXNIP, TXNRD1, USP9X, VAV3, VTCN1, WFDC2, WIPI1, WSB1, YPEL5, ZMAT3

Decreased expression (173):
ACTN1, ADISSP, ADSL, AGT, AIMP2, AMDHD2, ANPEP, ANTKMT, ASNS, BCAT1, BCS1L, BOP1, BYSL, C11orf24, C1orf116, C1QBP, CAD, CBS, CCDC85B, CCDC86, CCND1, CCT5, CD320, CDC25A, CDC45,
CDC6, CDC7, CDCA4, CDKN3, CENPU, CHAC1, CKLF, DCTPP1, DDX21, DESI1, DHFR, DPH2, DSCC1, EGR3, EIF2S1, EIF4EBP1, EIF5A, EMG1, EMP1, EXOSC2, F12, FABP5, FAH, FAM216A, FAM86B1,
FASTKD3, FEN1, FHL2, GALE, GARS1, GART, GINS1, GINS2, GLRX2, GPM6A, GREB1, GTF3A, HBEGF, HNRNPAB, ICAM3, ID1, IER3, IFRD2, IGF1R, IPO4, ISG15, ITGB1BP1, KLF4, LAGE3, LOXL1,
LSM7, MAK16, MCM10, MCM3, MCM4, MCM5, MCM6, METRN, MREG, MRPL12, MRPL15, MRPL24, MRPL40, MRPL57, MRPS12, MRTO4, MTHFD1, MYC, NARS2, NHP2, NLE1, NME1, NOP16, NOP56, NPM3,
NUDT1, NXT1, ODC1, OIP5, PAFAH1B3, PAGR1, PAICS, PAK1IP1, PCK2, PDSS1, PFAS, PHLDA2, PMEPA1, PNP, POLE2, POLR1G, PRIM1, PRMT5, PRR7, PRSS23, PSMB10, PUS1, PUS7, PYCR1, PYGL,
RANBP1, RBBP8, RFC4, RFTN1, RNASEH2A, RPIA, RPP40, RRP7A, RUVBL1, S100A2, SCO2, SDF2L1, SEH1L, SEPTIN9, SIGMAR1, SLC25A15, SLC25A32, SLC39A4, SPDEF, SPRED2, SRM, SRSF7, STRA13, THY1, TIAM1,
TIMM8B, TIPIN, TMEM109, TMEM126B, TMEM223, TMX1, TRH, TRIM14, TRIP13, TRMT1, TSEN2, TUBB2A, TUBB3, TUBB4B, TUBG1, TXN, UCHL5, UGDH, WDR12, WDR74, YIF1A, ZNF593, ZNRD2
